Organism: Homo sapiens
Source: Harmonizome dataset Tahoe Therapeutics Tahoe 100M Perturbation Atlas
Set type: drug perturbation
Association: gene-drug perturbation associations by differential expression of gene following drug perturbation
Measurement: gene expression by RNA-seq

Increased expression (100):
HSP90AA1, FTL, HSP90AB1, RPS12, RPS3, ZSWIM6, HSP90B1, ENO1, FHIT, APLP2, SAMD4A, RPL37A, CTNNB1, DTNA, RPL9, ARIH1, RPS8, RACK1, RPS25, RPS17, EXT1, FTH1, IFI27, GPBP1, CSNK1A1,
PABPC1, HMGB2, ANKRD17, MCL1, DCBLD2, ALCAM, ABTB2, INTS6, RPS2, LDHA, STAT1, RPS13, RAD51B, PKM, GBE1, UPP1, PLOD2, RABGEF1, PDIA3, BAZ1A, EFNA5, VMP1, RPS27A, RPS27, KIAA1217,
ABL2, MBNL1, ARHGAP5, SPSB1, RPL31, CALM1, RAB10, RPL37, PTP4A2, RPLP0, RPL7A, SERPINB1, TBCA, PPP1R12A, RPS7, GLS2, RPL27, BRD2, NPM1, EIF2AK2, RPLP2, EEF1D, PPP1R13B, RPL15, HERC4,
PALLD, HIVEP2, MDM2, KDM2A, CD109, RPL7, HOMER1, TAF15, ITGA2, EIF2S2, DHRS7, C6orf62, DNAJC5, HDAC9, BDP1, NAP1L1, RPL13A, SEC22A, HYOU1, SIPA1L1, RNF213, RPL30, KPNB1, RPS16, PHACTR4

Decreased expression (100):
GAPDH, ACTG1, FN1, NDRG1, TMSB10, TMSB4X, TM4SF1, RPL35A, LMO7, UBC, KRT7, S100A10, CCND1, HSPA5, ERO1A, IGFBP3, NAMPT, NPEPPS, CD2AP, LAMB3, RPL34, FBXO32, POTEF, ASPH, LAMC2,
HMGA1, EIF1, KDM3A, LMAN1, LY6E, FAM3C, MDK, RAD21, RBM39, PJA2, CALM2, SOX4, AHNAK, RICTOR, DSG2, TSC22D2, P4HB, TFG, RPL8, TMEM263, PTMA, RRBP1, PGK1, ARF1, HIF1A,
BASP1, KRT18, SDC4, ITGB1, MARCHF6, H1-0, KRT8, LOC112694756, RPL32, CD63, DYRK1A, KLHL24, COXFA4L3, TXNRD1, CTNNA1, DEK, EPCAM, ZFAND6, NUCKS1, GPRC5A, MBOAT2, ZNF292, TMEM123, DDX5, ABCA1,
CD55, RPS19, FAM162A, GNAS, SMURF2, PPDPF, ADAM9, OSBPL3, IQGAP1, USP3, G2E3, YBX3, MXD1, ARHGAP29, RAB11FIP1, F3, CNOT2, MAL2, TAX1BP1, UBE2E1, MORF4L1, PPP2R2A, DSCAM, ZNF217, RBPJ

Set: Everolimus_NCI-H2347
Everolimus perturbation in NCI-H2347 cell line (Tahoe Therapeutics)
